Silenced gene: LRRCC1
Species: Homo sapiens
Database: CM4AI KOLF21J CRISPRi Gene Perturbation Atlas, Harmonizome

Up-regulated genes (233):
ABRA, ACTG2, ADAMTS3, ADAT3, ADGB, AJAP1, ALDH1A1, ALDH3B1, ALG13, ANKRD30A, ANKRD36, APOB, APOBEC3H, APOLTP, ARHGAP20, ARHGDIB, ARID1B, ASB10, ATF4, ATG2A, ATOH8, ATP13A5, ATP2B3, ATRN, BAAT,
BAIAP3, BCL6, BRICD5, C11orf16, C1orf162, C1QL3, C20orf204, C7orf78, CABS1, CACNB1, CACNG2, CAPZB, CATIP, CATSPER3, CCDC27, CCDC7, CCDC74B, CCR9, CCT7, CD160, CD69, CDIPT, CDK16, CFAP73, CFI,
CIDEA, CIMAP1B, CIST1, CLCNKB, CLIP4, CMTM2, COL8A2, CORO6, COX7B2, CRH, CSNK2A2IP, CSTA, CTXN2, CYP2D6, DCAF8, DCST1, DDC, DLK1, DLL4, DND1, DPF3, DSC1, DYNC2I2, E2F5, ECI2,
EGR2, EPO, ERI2, EXOC3L1, FAM9C, FBLL1, FGFBP1, FGFR2, FNDC8, FNDC9, GABRB1, GATA3, GCM2, GJC2, GLIS3, GNGT2, GOLGA8K, GOLM1, GRAP, GSTT2, GSTT4, GUCY2F, H2BC9, HES5, HILPDA,
HIPK4, HLA-DMB, HLA-G, HLF, HPGDS, HTR1B, HTR4, ICAM5, IFNE, IGF2R, IL17C, INSRR, IRS1, KAZN, KCNA5, KCNH3, KIF2B, KIR3DL2, KL, LCN2, LCP2, LDHC, LRRN4, LY6G5C, MFN2,
MPST, MS4A4E, NFE2, NLRP14, NOBOX, NRN1, NUDT11, OR14A2, OR1C1, OR2T11, OR51I2, OTOP2, OVCH1, PABPC1L2A, PADI4, PAM16, PANK4, PANX3, PAX2, PCDHGA4, PGBDF, PIWIL3, PODN, PPCS, PPFIBP2,
PRAP1, PRG2, PRRX1, PRSS22, PSMA8, PSORS1C1, RAD9B, RAG2, RAPGEF6, RASD2, RBP7, REP15, RGPD3, RPL3L, RPLP1, RRH, S100G, SELENOI, SELP, SERTM1, SGCG, SIGLEC7, SIX6, SLC25A3, SLC26A3,
SLC27A5, SLC30A3, SLC39A14, SLC46A1, SLC4A1, SLC9A3, SMIM5, SMKR1, SOSTDC1, SOX4, SPMIP9, SSTR1, ST18, STAB1, STAP1, STX16, SULT1B1, SULT1C3, SUN3, TACSTD2, TAT, TBC1D3B, TBX10, TEKT5, TERB1,
TGM4, THBD, TLCD1, TM4SF20, TMEM163, TMEM190, TMEM205, TMEM270, TMEM61, TMOD4, TNFRSF1A, TNNI1, TNR, TNS2, TOM1, TPX2, TRAPPC8, TRPC5OS, UGT1A8, UNC13C, UNC93A, UPK1A, UPK3A, UROC1, USP27X,
USP36, UTS2B, VAX2, VCX, ZC3H11C, ZFP3, ZNF316, ZNF593OS
